Organism: Homo sapiens
Source: Enrichr library HDSigDB Human 2021
Set type: gene signatures collected for Huntington's disease research
Resource: https://www.hdinhd.org/

Genes (938):
ABCA8, ABCC12, ABCC8, ABHD1, ABI1, ABI2, ABI3, ABI3BP, ABLIM2, ACACA, ACAD11, ACAP3, ACE, ACKR2, ACTN1, ACTN2, ACTR3B, ACVR1C, ACVRL1, ACY1, ADAM22, ADAM23, ADAMTS3, ADAMTS6, ADCY5,
ADCY9, ADD2, ADGRF5, ADORA2A, ADORA3, ADPRHL1, ADRA2B, ADRA2C, AFF3, AGAP2, AGFG2, AGO4, AHI1, AJAP1, AJM1, AKAP11, AKAP5, AKAP9, AKT3, ALCAM, ALDH1A1, ALDH1A2, AMZ1, ANKRD23, ANKRD33B,
ANKRD35, ANKRD50, ANKRD63, ANKS1B, ANO3, ANO8, AP1AR, AP1S1, AREL1, ARF3, ARG2, ARHGAP10, ARHGAP20, ARHGAP32, ARHGEF2, ARHGEF9, ARPP19, ARPP21, ASIC1, ASIC4, ASL, ASPHD2, ASPNAT, ATF6, ATP1A1,
ATP2A2, ATP2B1, ATP2B2, ATP8B2, ATPAF1, ATRN, ATXN1, AVIL, B3GNT2, B4GAT1, BAG4, BAG5, BAIAP2, BCL11B, BCL2A1, BCR, BMP7, BRINP1, BRINP3, BTK, C1QTNF12, C1QTNF4, C2CD2L, C2CD5, C3AR1,
CA11, CA12, CA8, CABP1, CACHD1, CACNA1C, CACNA1E, CACNA1H, CACNA1I, CACNA2D3, CACNB1, CACNB2, CACNB4, CACNG3, CALCOCO1, CALM1, CALM2, CALM3, CALN1, CAMK1D, CAMK2A, CAMK2B, CAMK2N1, CAMK4, CAMKK1,
CAMKK2, CAMKV, CAP1, CAP2, CAPN3, CBFA2T3, CBX4, CBX6, CBX8, CCAR1, CCDC141, CCDC149, CCDC92B, CCL15, CCL23, CCM2, CCN2, CCNG2, CCNO, CCR5, CCR6, CD37, CD4, CD84, CDC42EP3,
CDH10, CDH4, CDH7, CDH8, CDH9, CDK13, CDK17, CDK19, CDK5R1, CDKL5, CEBPA, CELF1, CENATAC, CEP126, CHDH, CHN1, CHRFAM7A, CHRM1, CHRM4, CHRNA4, CHRNA7, CHST15, CISH, CITED4, CLDN5,
CLEC4E, CLIP4, CLK1, CLSPN, CLVS1, CMYA5, CNKSR2, CNR1, CNR2, CNST, CNTN4, CNTN5, CNTNAP1, CNTNAP2, CNTNAP3, CNTNAP3B, CNTNAP3C, CNTNAP5, COCH, COL13A1, COPG1, COQ8A, CPED1, CPLX2, CRACDL,
CREBRF, CREG2, CRISPLD1, CROCC, CRTC1, CRTC3, CRYBG3, CSF1R, CTSW, CTTNBP2, CTXN1, CX3CL1, CYFIP2, CYLD, CYP2S1, CYP46A1, CYP4F11, CYP4F12, CYP4F2, CYP4F3, CYSLTR1, DACH1, DAPK1, DBI, DCC,
DCDC2, DCLK1, DCLK3, DDI2, DDN, DEPTOR, DGAT2, DGKB, DGKH, DGKI, DGKZ, DIRAS2, DKK3, DLG2, DLG4, DLGAP2, DLGAP3, DMKN, DMTN, DNAJC5, DNAJC7, DOC2B, DOCK2, DOCK3, DOCK4,
DOK4, DPP4, DRC1, DRD1, DRD2, DSG1, DSP, DUSP14, EGR2, EGR3, ELAPOR1, ELMOD1, ENC1, ENKUR, ENO2, ENPP1, EPB41L1, EPOP, EPYC, ERF, ERICH3, ETNK1, EXO5, EXTL1, FAAH,
FAM110B, FAM135B, FAM163B, FAM184B, FAM43A, FAM78A, FAT3, FBLN5, FBXL16, FBXO32, FCHO1, FGF14, FGF3, FHIP1B, FHIP2B, FIBCD1, FMNL1, FNBP1L, FOXO1, FOXP1, FPGT, FRAT1, FRAT2, FRMPD4, FRRS1L,
FST, FTL, FUT9, FZD3, FZD5, GABRA4, GABRD, GAD1, GALNT1, GALNT13, GALNT16, GALNT17, GAS7, GASK1B, GCC2, GCNT2, GDPD5, GFOD1, GGA2, GGACT, GHITM, GLCCI1, GMPR, GNA15, GNAL,
GNB2, GNB5, GNG7, GPAM, GPCPD1, GPD1, GPR101, GPR12, GPR137C, GPR139, GPR155, GPR158, GPR183, GPR26, GPR27, GPR6, GPR83, GPR84, GPR88, GPRIN3, GPX6, GPX8, GREB1L, GRIA2, GRIA3,
GRID1, GRIFIN, GRIK2, GRIK3, GRIN1, GRIN2A, GRIN2B, GRIPAP1, GRM1, GRM4, GRM5, GSG1L, GSK3B, GTF3C1, GUCY1A1, GZMA, H2AC4, H2AC8, H2AX, H2BC13, H2BC5, HDAC1, HEATR3, HECW2, HGF,
HHEX, HHIPL1, HIP1R, HIPK4, HMOX1, HOMER1, HPCA, HPCAL4, HRAS, HRH3, HRK, HSPA1L, HTR1B, HTR2C, HTR4, HTT, ICAM5, ID4, IER5, IER5L, IGFBP3, IGFBP4, IGFBP6, IL17RB, IL34,
ILDR2, IMPG1, INF2, INHA, INHBA, INPP4A, INPP5J, INSIG1, INSYN1, IPPK, IQCE, IQGAP2, IRF2BPL, IRF3, ISLR2, ITGA5, ITGA9, ITGAL, ITPKA, ITPR1, IVNS1ABP, JADE2, JAG1, JCAD, JPH3,
JPH4, KALRN, KAZN, KCNA1, KCNA4, KCNAB1, KCNAB2, KCNB1, KCND2, KCNG1, KCNH3, KCNH4, KCNIP2, KCNJ4, KCNMA1, KCNQ2, KCNQ3, KCNQ5, KCNS2, KCNT1, KCTD1, KCTD16, KCTD17, KDM3A, KDM4B,
KDM7A, KIAA1549L, KIF17, KIF5C, KITLG, KLF16, KLF9, KLHL14, KLHL2, KLK8, KNDC1, KPNA2, KRT10, KRT9, KSR2, LACTB2, LAMC2, LDLRAD4, LIN7B, LINGO3, LMO2, LMTK2, LPCAT2, LPCAT4, LPGAT1,
LRRC10B, LRRC7, LRRK2, LRRN3, LRRTM1, LRTM2, LYNX1, LYNX1-SLURP2, LYST, LZTS3, MACROD2, MADD, MAFA, MAL2, MAN1A1, MAP3K21, MAP3K7, MAP4K4, MAPK1, MAPK4, MAPK6, MARCKSL1, MAS1, MAST3, MBTPS1,
MCTP1, MEIS2, MFNG, MGAT5B, MILR1, MINK1, MMP17, MN1, MPPED2, MRI1, MRPL16, MS4A6A, MS4A6E, MSH6, MSI2, MT-ATP8, MTCL1, MTPN, MTUS2, MVB12A, MXD1, MYH10, MYH7, MYH7B, MYO1B,
MYO3B, MYO5B, MYT1L, N4BP2, N4BP3, NAB2, NANOS1, NAP1L1, NBEA, NCAPG, NCBP3, NCDN, NCKAP1, NDFIP2, NDRG4, NECAB1, NECAB2, NEDD4L, NEFL, NETO1, NETO2, NEURL1, NEXN, NGEF, NHSL2,
NIPBL, NKG7, NLGN1, NOL4, NOP56, NPAS2, NPTN, NPTX1, NPTX2, NPTXR, NREP, NRG2, NRGN, NRXN3, NTRK3, NUP93, OAT, OGA, OGFRL1, ONECUT1, OPA1, OPRK1, OSBP2, OSBPL8, OTOF,
OTULINL, OVGP1, P4HA1, PAPLN, PAQR9, PARD3, PCDH10, PCDH20, PCDH7, PCDHA11, PCDHB11, PCDHB12, PCDHB13, PCDHB8, PCDHGA2, PCDHGA6, PCDHGC5, PCMTD1, PCP4, PCP4L1, PCSK2, PCSK4, PCYT1B, PDE10A, PDE1B,
PDE2A, PDE7B, PDP1, PDPK1, PDPK2P, PDXK, PDZD2, PEA15, PENK, PFKP, PGBD5, PGRMC2, PHACTR1, PHEX, PHF24, PHLDB2, PHYHIP, PIGT, PIK3CG, PITPNM2, PITPNM3, PJA2, PLA2G4A, PLAGL1, PLCB1,
PLCXD1, PLD3, PLD5, PLEC, PLEKHA5, PLEKHG5, PLK2, PLK5, PLPPR5, PLXDC1, PLXNA2, PLXND1, PMEPA1, POLR1A, POLR2A, PON2, POU3F1, PPP1CA, PPP1CB, PPP1R12C, PPP1R16B, PPP1R1A, PPP1R1B, PPP1R2, PPP1R2B,
PPP1R2P1, PPP1R9A, PPP1R9B, PPP2R2C, PPP3CA, PPP3R1, PPP4R4, PPTC7, PRELID3A, PRKAR2B, PRKCB, PRKCE, PRKCG, PRKCH, PRKCI, PRKCZ, PRRT2, PRRT3, PRSS23, PSAT1, PSD, PSD3, PTCD1, PTCHD1, PTK2B,
PTP4A3, PTPN1, PTPN5, PTPN7, PTPRJ, PTPRVP, PWWP2B, PXDN, RAB15, RAB40A, RAB40AL, RAB40B, RAB6B, RAP1GAP, RAP1GAP2, RAPGEF2, RAPGEFL1, RARB, RASAL3, RASD2, RASGEF1A, RASGEF1B, RASGRP1, RASGRP2, RASL10B,
RBBP8, RBCK1, RBFOX1, RBP1, RBP4, REEP1, RELN, REM2, REPS2, RERG, RFX5, RGS14, RGS4, RGS7BP, RGS8, RGS9, RHBDL3, RHOBTB2, RIC8B, RIMS1, RIN1, RMDN2, RMND5A, RNF112, RNF150,
RNPEP, ROR1, RPPH1, RPS6KA4, RPS6KA5, RPUSD1, RRAGD, RRBP1, RSRP1, RTN4RL1, RUNX1T1, RXRG, RYR1, RYR2, RYR3, S100A1, S100PBP, SACK1D, SACS, SBSN, SCAMP1, SCN2A, SCN2B, SCN3A, SCN4B,
SCN8A, SCRN1, SCRN3, SCUBE3, SEC14L1, SEC14L3, SEC23IP, SELENOO, SELL, SEMA3A, SEMA3E, SEMA6B, SEMA7A, SEPTIN5, SERPINE1, SEZ6, SFMBT2, SGPP2, SH2D5, SH3PXD2A, SH3RF2, SHANK3, SHB, SHISA9, SKIL,
SLC12A5, SLC13A3, SLC13A4, SLC16A6, SLC1A1, SLC1A4, SLC22A3, SLC24A2, SLC24A4, SLC25A18, SLC25A25, SLC2A13, SLC32A1, SLC39A10, SLC45A3, SLC4A11, SLC6A6, SLC7A7, SLC8A2, SLC8A3, SLC9A5, SLF2, SLK, SLMAP, SMAD3,
SMAP2, SMC2, SMG5, SMOC1, SMPD3, SNAP25, SNHG6, SNTB2, SNX25, SOCS5, SORCS2, SORT1, SOWAHA, SOX11, SP110, SP9, SPATA13, SPATA2L, SPEG, SPHKAP, SPINT1, SPNS1, SPOCK3, SPON1, SPRED1,
SPTBN2, SREBF1, SRPK1, SRPX, SRRM3, SRXN1, ST3GAL5, ST8SIA3, STK32A, STK32C, STRN, STX17, SUSD3, SUV39H1, SYNDIG1L, SYNE1, SYNGAP1, SYNPO, SYNPO2, SYNPR, SYT12, SYT16, SYT2, SYT6, TACC1,
TAGAP, TAMALIN, TBC1D30, TBC1D4, TBC1D8, TBCCD1, TCAF1, TCERG1, TDRP, TEF, TESC, TET1, TFRC, TGFA, THBS2, THEM6, THEMIS2, THSD7A, TIAM2, TIMP3, TIPE2, TLK1, TLNRD1, TMC3, TMEM119,
TMEM121B, TMEM132A, TMEM132B, TMEM14A, TMEM158, TMEM161B, TMEM200B, TMOD1, TMPRSS6, TNFRSF9, TNK2, TNNT2, TOMM20, TOMM70, TPM1, TRIM37, TRIM44, TRIM46, TRPM7, TSPYL1, TSPYL6, TTC19, TTC3, TTL, TTLL11,
TUBA4A, TUSC3, UBE2G2, UBTF, UBXN2B, UNC13A, UNC13C, UPB1, USP45, VAT1L, VGF, VILL, VRK1, VTI1B, VWA5A, VWA5B2, VWA7, WIPF3, WNT10B, WNT8B, WT1, YIPF2, YPEL2, YWHAZ, ZBTB18,
ZBTB7A, ZFPM1, ZFYVE28, ZNF136, ZNF180, ZNF333, ZNF365, ZNF385B, ZNF706, ZNF76, ZRANB2, ZSWIM5, ZSWIM6

Gene list: Genes Changed In The Astrocytes Of zQ175 KI Mice Vs WT At 6 Month Old GSE124846
Study: GSE124846
